Set: Y-27152
Species: Homo sapiens
Database: Enrichr library LINCS L1000 Chem Pert Consensus Sigs
Set type: genes differentially expressed after treatment with a drug or compound
Resource: https://maayanlab.cloud/sigcom-lincs/#/Download

Up-regulated or higher (247):
ABCB1, ABCG2, ACP2, ACP5, ACTR2, ADAM10, ADCY3, ADGRL2, ADI1, AKAP12, ALCAM, ALDH5A1, ANGPT1, ANP32A, ANPEP, AP2B1, APOC1, APOE, ARF3, ARHGAP32, ARHGDIB, ASAP2, ASF1B, ATP6V0A2, ATP8B4,
B3GALNT1, BAX, BHLHE41, BHMT2, BRINP3, CA4, CALR, CANT1, CCDC47, CCDC85B, CCDC86, CCL18, CCND1, CD40, CDR2, CHL1, CLDN10, CNR1, COL4A2, COTL1, CRABP1, CTSS, CTSW, CX3CL1, CXADR,
CYP24A1, DEPDC1, DGKZ, DHFR, DHRS2, DHTKD1, DLST, DNAJC7, DOCK4, DUT, DZIP1, ECPAS, EDN3, EHF, EIF2S3, EIF5A, EML4, EMX2, ERBB3, ERLIN1, ETS1, EXOSC2, FABP7, FAM120A, FANCL,
FASTKD3, FCHSD2, FEN1, FKBP1A, FKBP1B, FLRT3, FMO2, FMO3, FOXC1, FOXM1, FRY, GABRP, GALNT14, GANAB, GATM, GMCL1, GNA13, GNAI1, GNAQ, GNAS, GNPTAB, GOLT1B, GTF2H4, GTF2I, HAPLN1,
HEY2, HGSNAT, HIP1, HIRA, HLA-DQA1, HNRNPAB, HOXC10, IARS2, IFI27, ITGA6, KCNJ16, KIF20A, KRT18, KRT19, KRT7, KRT8, LGALS1, LITAF, LMNB1, LMO4, LPL, LRRN3, MAGI2, MAMLD1, MCAM,
MCOLN1, MCTP2, MICAL3, MME, MMP10, MMP12, MNAT1, MPO, MPPED2, MRPS2, MS4A12, MSH2, MSLN, MSMB, MSN, MTPAP, MUC16, MYBL1, NCAPH, NDNF, NELFB, NES, NFIB, NID1, NME4,
NOTCH1, NPR3, NR2F1, NUP85, OSMR, PAGE4, PCLAF, PCNA, PDAP1, PDE4B, PDIA3, PDZD2, PDZK1, PITPNC1, PLEKHA1, PLEKHJ1, PNMA1, PODXL, POLE3, PON2, PON3, PPFIBP1, PRC1, PRKACB, PRKCA,
PRMT1, PRPF19, PRPF4, PSIP1, PTBP3, PTN, RAD23B, RARRES1, RASIP1, RBM48, RBP4, RELN, RFC3, RFTN1, RHOB, RHOBTB1, RPRD1A, SCARB2, SCYL2, SEC16A, SEMA4C, SERTAD2, SH3BGRL3, SLC12A1, SLC1A1,
SLC39A8, SLC3A1, SLC44A4, SLC47A1, SLC4A4, SMAD7, SMC1A, SMURF2, SNX10, SOSTDC1, SPP1, STK10, TACSTD2, TAGLN2, TARBP1, TBX2, TCTA, TFPI2, TGIF2, TGM2, TIE1, TLN1, TM9SF3, TMCC1, TMED9,
TMEM100, TMOD3, TRAF4, TRAPPC3, TRIP13, TSPAN1, TTF1, U2AF1, UBE2S, UGT2B28, UNG, URM1, USP14, VCL, WFDC1, WFDC2, XYLT1, YME1L1, ZFAND5, ZNF22, ZNF652, ZWILCH

Down-regulated or lower (247):
CASP1, GNA15, TPSAB1, OASL, CEACAM6, AKR1C1, ACTA1, TMEM176A, LEF1, IL7R, JARID2, TM7SF2, BAG2, GSTM3, TLR2, GAS7, CRNN, DDR2, CXCL12, TXNIP, NEU1, TIPARP, EFEMP1, STAB1, CCL21,
CFD, CYBB, HAMP, FBLN2, TSPAN7, CPE, CCL20, PER1, LPAR2, TGFBI, S100A14, RIN2, RNASET2, DPYSL2, RCAN1, C1QB, MYL1, CTSL, AQP1, FAP, RCAN2, THBS4, ASXL2, TGM1, RNASE1,
KLF10, AKR1B10, TFF3, COL4A5, RAP2B, TWIST1, AKR1C2, TNNT1, SELENOP, REEP1, IGFBP5, ITGAM, SNAP25, SPRR2B, SLC38A1, GLUL, FBLN1, DSE, COQ8A, GJA1, TPSB2, NAMPT, LIF, STC2, TLR4,
NFKBIE, ZBTB18, SPINK1, RGS16, TNNI2, RHCG, IRS1, OLFML3, NAV2, NNMT, HEPH, HSD17B7, COL5A2, ATP6V1D, S100A9, MPP1, DAXX, VEGFA, CD163, DLK1, CDK5RAP3, SPRR1A, CD55, CH25H, ANK2,
IKZF1, CTSH, BTG2, TMEM45A, S100A8, MYBPC1, GPX2, DCN, MFAP4, PTGER3, GATA6, SLCO4A1, ARAP2, NUPR1, CXCL2, MAP3K8, ZNF395, FILIP1L, MYL2, PHGDH, ALOX5, VAT1, DNAJB1, NPC2, GFPT2,
ATP2A2, ELN, KRT16, CHIC2, CFB, CLU, DPEP1, SFRP1, JMJD6, EVI2A, NOS3, SLPI, SLC30A1, LILRB2, COLEC12, FPR1, CNPY3, AREG, TNNC2, RGL2, SERPINB2, LOX, CALML3, EMP1, EGR3,
INHBB, CARMIL1, PRSS3, CPVL, MYBPC2, DBI, SCPEP1, RCBTB2, FOLR2, SAT1, CDKN1A, MYH2, LBH, PGGHG, DHCR24, CXCL3, CREB1, ETS2, ECM1, RPS6KA5, APOD, SYT1, UFM1, IFITM1, CXCL14,
CCNL1, CD14, PAN2, ZFP36, TTN, ACKR1, CRISPLD2, CEMIP, AKR1C3, SLURP1, CEACAM5, CKM, NPC1, SIRT3, AMIGO2, COL5A1, TCAP, ASPN, LGALS4, CLEC3B, PI3, HSPA6, VSNL1, LMNA, DES,
SERPINA1, SH3TC1, APOBEC2, GEM, DDIT4, PDGFRL, GCH1, PHF1, ENPP1, CX3CR1, FABP4, CYP1B1, SULT1C2, LST1, DDIT3, ATP6V0D1, SLN, CD44, PFKM, CD1C, MB, HMGCS1, CRISP3, C2, GIMAP4,
KLHL41, AEBP1, APLNR, AGT, F13A1, VSIG4, GALNT10, IFRD1, PDLIM5, ADRA2A, LRRC17, CHI3L2, PDLIM3, HSD17B8, C2CD5, FCGR2C, MAFB, BTG1, WWC3, PPL, TNNC1, SLC39A14
